Genes Down-Regulated In Baseline Differences In PC12 Htt-Q74 Vs PC12 Htt-Q23 Cells PMID28499347
Homo sapiens, Enrichr library HDSigDB Human 2021

Study: PMID:28499347
Set type: gene signatures collected for Huntington's disease research
Resource: https://www.hdinhd.org/

Genes (1024):
AATF, ABAT, ABCC3, ABHD13, ABHD14A, ABHD14B, ABRAXAS2, ACADS, ACER2, ACOT6, ACOT8, ACP5, ACSL3, ACSL6, ACSS2, ACTL9, ACTN3, ACTR6, ACTRT3, ADAM23, ADAM9, ADAMTSL2, ADD3, ADGRE2, ADGRE5,
ADHFE1, ADI1, ADORA1, ADORA2A, ADPGK, AFAP1L1, AFMID, AKIRIN1, ALDH1A1, ALDH3B1, ALDH3B2, ALDH5A1, ALDOA, ALDOC, ALKBH3, AMHR2, AMPD3, ANKRD37, ANXA2, ANXA2P2, ANXA5, ANXA8, ANXA8L1, AP5S1, APOBEC3B,
APOBEC3D, APOBEC3F, APOBEC3G, APOBEC3H, APOC2, APOL1, APOL2, APOL3, APOL4, APOOL, AQP5, ARFGAP1, ARHGAP18, ARHGDIG, ARHGEF2, ARHGEF4, ARL4A, ARL6IP4, ARMCX6, ARRDC2, ARRDC3, ARRDC4, ARSK, ARTN, AS3MT,
ASCL2, ASCL3, ASRGL1, ASS1, ATF3, ATF4, ATF7IP, ATP6V0E1, ATP6V1B2, ATP6V1G2, AVPI1, B2M, B3GNT2, B4GALT7, BAIAP2, BATF3, BBS10, BCAR3, BCAT2, BCL2L1, BCL2L10, BDH1, BEGAIN, BET1L, BHLHE40,
BIRC2, BLCAP, BLNK, BMP2, BNIP3, BPIFB1, BRINP2, BTG2, BTG3, BTN2A1, BTN2A2, BTN2A3P, BYSL, C1QBP, C1QTNF1, C2CD4A, C2CD4B, CALR3, CAMK2B, CAMK4, CAMP, CAPSL, CASP4, CASP5, CASP6,
CASP8, CATSPER2, CAVIN1, CBLL1, CBLL2, CBR4, CBS, CCDC32, CCDC71L, CCL11, CCL13, CCL8, CCND1, CCNY, CD24, CD274, CD48, CD59, CD70, CDC37L1, CDC42EP2, CDH2, CDH22, CDHR2, CDK18,
CDK5RAP1, CDK7, CDKL3, CDYL, CDYL2, CEBPB, CEBPD, CEBPG, CELA1, CENPV, CEP19, CERCAM, CERS5, CFAP263, CFAP298, CFAP300, CFAP70, CFD, CGRRF1, CHCHD2, CHCHD2P9, CHGB, CHKA, CHRNA3, CHRNA5,
CHST1, CHURC1-FNTB, CIAPIN1, CIDEA, CILP, CKB, CKLF, CLBA1, CLCN5, CLCNKA, CLCNKB, CLGN, CLK3, CLN6, CLPX, CLTA, CLU, CLYBL, CNP, CNPY4, COA8, COL26A1, COMMD2, COMT, COPZ2,
COQ10B, COQ8B, COX4I2, COX7A2L, CPZ, CREG1, CSDC2, CSGALNACT1, CSNK1A1, CSTF3, CTH, CTR9, CTTNBP2NL, CWC27, CXADR, CXCL14, CXCL16, CYB561D1, CYP27B1, CYP2D6, CYP2D7, CYP46A1, CYP4F11, CYP4F12, CYP4F2,
CYP4F3, DAPK2, DCAF13, DCAF5, DCUN1D4, DCUN1D5, DDIT3, DDIT4, DDX28, DEFB118, DENND2D, DGAT2, DHCR7, DHDDS, DHX58, DKK3, DKK4, DMAC2L, DNA2, DNAI2, DNAJB12, DNAJB9, DNAJC12, DNAJC22, DPEP2,
DPP7, DPYSL4, DRAM1, DRC12, DUS2, DUSP1, DUSP15, DYDC1, DYRK3, DYSF, ECD, EDC3, EFNA3, EGLN1, EGLN3, EGR1, EIF2A, EIF2B3, EIF4B, ELK3, ELOVL3, ELOVL4, ENC1, ENTPD2, ERBB3,
ERGIC1, ERO1A, EXOC3L4, EXOSC9, FABP3, FADS2, FADS6, FAM162A, FAM204A, FAM20C, FAM227B, FAM241A, FAM43B, FARS2, FASTK, FASTKD2, FAXC, FBXL6, FBXO36, FBXO4, FBXO8, FBXW10, FBXW10B, FBXW12, FDFT1,
FDPS, FEM1B, FETUB, FEZ1, FGD2, FGF11, FHAD1, FICD, FIP1L1, FKBPL, FNDC3A, FNDC5, FNTB, FOS, FSTL3, FUT7, FZD4, GABRD, GALK1, GALK2, GALNT14, GALNTL5, GALT, GAMT, GASK1B,
GBP1, GBP2, GBP3, GCH1, GFRA3, GGT6, GHDC, GHITM, GIPR, GJA4, GJB5, GJD2, GLRX, GLS2, GM2A, GMEB1, GMPPA, GMPPB, GNAQ, GNG7, GPAT3, GPKOW, GPNMB, GPR135, GPR150,
GPR160, GPR50, GPRC5C, GPRC6A, GRAMD2B, GRHPR, GRK4, GSDMA, GSN, GSTA1, GSTA2, GSTA3, GSTA5, GSTM1, GSTM2, GSTM5, GSTT2, GSTT2B, GSTZ1, GTF2F2, GTPBP2, GTPBP4, GUCY1A1, GUCY1B1, HABP4,
HADHB, HAX1, HELZ2, HEXB, HM13, HMBS, HMGCL, HMOX1, HOPX, HOXB4, HOXC4, HOXC5, HOXC6, HOXC8, HOXD1, HP, HPCA, HPR, HS3ST3B1, HS3ST5, HSD11B1, HSD3B7, HSF2BP, HTRA1, HTRA4,
HYAL1, ICA1L, ICOS, ICOSLG, ID1, IDNK, IER2, IER5, IER5L, IFI27, IFI27L1, IFI27L2, IFI30, IFI44, IFITM10, IFNAR1, IFNAR2, IFNGR1, IFT27, IGDCC3, IL10RB, IL11, IL15RA, IL23A, IL27,
IL6, INPP5J, INTS11, IRAK4, IRF7, ISCA1, ISG15, ISOC2, ITGA7, ITPKC, JARID2, JMJD6, JUN, JUNB, KATNAL2, KCNC4, KCNJ11, KCNJ4, KCNN3, KCTD11, KCTD14, KCTD16, KDELR3, KDM5B, KIAA1755,
KIF26A, KIF26B, KIF27, KLF1, KLHDC3, KLHL8, KRT18, KRT222, KRT4, KRT8, L3HYPDH, LACTB, LAMA3, LAMP2, LANCL3, LCN2, LDB1, LETM2, LGALS3BP, LGALS9, LGALS9B, LGALS9C, LGMN, LIN7B, LINGO3,
LITAF, LMO1, LPXN, LRCOL1, LRRC10B, LRRC46, LRRC56, LTA4H, LYNX1, LYNX1-SLURP2, LYPD2, LYSMD1, MAD2L1BP, MAGED2, MAGIX, MAP3K8, MAPK13, MAPK6, MAPKAPK3, MARCHF11, MAT2B, MATK, MCAM, MCFD2, MCM3AP,
MDFI, MDGA2, MED7, MEDAG, MGAT1, MGST2, MIEF2, MINDY3, MIS18A, MMACHC, MMP19, MOAP1, MOCOS, MOGAT1, MPC1, MPPE1, MPST, MPV17L2, MPZL3, MRPL44, MRPL48, MRPL9, MRPS23, MRPS30, MS4A6A,
MS4A6E, MSMO1, MST1R, MTA2, MTERF4, MTFMT, MTG1, MTMR11, MTRES1, MUL1, MVD, MX1, MX2, MYD88, NAAA, NABP1, NACC2, NAPB, NAPRT, NAT1, NAT2, NCAM2, NDRG2, NDUFV3, NEIL2,
NGRN, NIM1K, NINJ1, NIP7, NIT2, NKAIN1, NKIRAS1, NKIRAS2, NLN, NME5, NMNAT3, NOSIP, NOTUM, NOXA1, NPC2, NPRL2, NR1D1, NR2C1, NR2C2AP, NR4A1, NR4A2, NREP, NRG1, NRIP3, NRN1,
NRP2, NSDHL, NTRK1, NTSR2, NUCB2, NUDT18, NXF3, NXNL2, OAS1, OCIAD1, OCM, OCM2, OR1A1, OR1A2, OR2AK2, ORMDL3, OTOR, OTUB2, OXA1L, P4HA1, P4HTM, PARP16, PARP3, PBX2, PCCA,
PCDHB4, PCDHB5, PCGF5, PCNX1, PCOLCE2, PCYT2, PDCD10, PDCD2, PDE10A, PDE4D, PDGFRL, PDK1, PDLIM2, PEF1, PES1, PEX16, PFKFB2, PFKL, PGF, PHF7, PHLDA2, PHOSPHO2, PHRF1, PHYHD1, PI16,
PIGC, PIGL, PIH1D1, PINX1, PIRT, PITHD1, PKP1, PLA2G1B, PLA2G5, PLAAT3, PLAUR, PLCB1, PLCD1, PLCD3, PLCD4, PLCL1, PLK2, PLK3, PLOD1, PLOD2, PLPP2, PLPP5, PLPP7, PLXDC1, PMEL,
PMFBP1, PMPCA, PMVK, PNPO, PNRC1, POMGNT2, PPARA, PPIL6, PPM1J, PPP1R15A, PPP4R4, PRAF2, PRDM7, PRDM9, PRDX6, PRICKLE1, PRKAG2, PRKCB, PRMT8, PROCR, PRODH, PRPSAP1, PRRC1, PRRG4, PRSS53,
PSMB8, PTGES, PTGS1, PTPN18, PTPRN2, PURG, PUS7L, PVALB, PWWP2B, PYCR1, QRFPR, RAB13, RAB20, RAB26, RAB33A, RAB40A, RAB40AL, RAB40B, RAB7B, RANGRF, RASSF7, RBM11, RBMS3, RBPJL, RCBTB2,
RCCD1, RDM1, REM2, RENBP, RFLNB, RGS10, RGS11, RGS2, RGS7, RHAG, RHBDL1, RHBG, RHOB, RHOBTB3, RHOC, RHPN1, RMC1, RMND1, RND1, RND2, RNF122, RNF125, RNF128, RNF151, RNF19B,
RNF217, RNF34, RNFT1, RNMT, RORA, RPF2, RPH3AL, RPP38, RPP40, RPS6KL1, RRAGA, RRAS, RRAS2, RSPH3, RSPH9, RSPO1, RWDD4, S100A1, S100A10, S100A13, S100A14, S100A16, S100A4, S100A5, SCAMP4,
SCD, SCFD2, SCGB1C1, SCGB1C2, SCML4, SDCBP, SDCBP2, SDF2L1, SEC14L2, SEC22B, SEC24D, SEPTIN10, SEPTIN11, SEPTIN3, SERINC2, SERPINB1, SERPINB6, SERPINB9, SERPINF1, SERTAD3, SETD4, SH2D3C, SH2D5, SH3GL3, SHC4,
SIGIRR, SIK1, SIL1, SIRT2, SIRT3, SIRT6, SLAMF9, SLC16A3, SLC17A9, SLC18A1, SLC22A10, SLC22A15, SLC22A17, SLC22A25, SLC22A9, SLC25A1, SLC25A16, SLC25A17, SLC25A29, SLC25A33, SLC25A53, SLC26A11, SLC26A4, SLC2A4, SLC2A5,
SLC35H1, SLC43A1, SLC44A3, SLC45A3, SLC4A10, SLC4A4, SLC51B, SLC5A1, SLC60A1, SLFN12, SLFN12L, SLX1A, SLX1B, SMAD4, SMAD6, SMAP1, SMARCA2, SMUG1, SNAP25, SNAPC1, SNX15, SNX32, SOCS3, SOX18, SP110,
SPAG1, SPARC, SPATA6, SPATA7, SPATS1, SPG21, SPHK1, SPINK8, SPNS1, SPRTN, SQOR, SRD5A1, SRFBP1, SRP14, SRP72, SRR, ST3GAL6, ST8SIA4, STAC2, STAP2, STARD5, STAT2, STAT3, STC1, STC2,
STEAP3, STX18, STX3, STX5, STYXL1, SULF2, SUN3, SUSD4, SYCE2, SYPL2, SYT12, SYT3, SYTL1, SYTL4, TACC2, TAF13, TAGLN3, TAMALIN, TANGO2, TBC1D30, TBX4, TCEA3, TCEANC2, TDRKH, TEFM,
TEKT1, TEKT2, TERF2IP, TET1, TEX10, TEX101, TFE3, TGIF1, TGM1, TH, THG1L, THOC6, TIMM50, TJP2, TLCD3B, TLR4, TM2D2, TM4SF19, TM6SF1, TM7SF2, TMEM102, TMEM117, TMEM131, TMEM135, TMEM178A,
TMEM217, TMEM217B, TMEM223, TMEM231, TMEM255B, TMEM266, TMEM38B, TMEM41A, TMEM44, TMPRSS7, TNFRSF12A, TNFRSF9, TNIP2, TNNC1, TNNT1, TOB1, TOM1, TOR3A, TOR4A, TP53, TP53I11, TPD52L1, TPH1, TPSAB1, TPSB2,
TRAPPC14, TRAPPC2, TRIB3, TRIM21, TRIM25, TRIM34, TRIM43, TRIM43B, TRIM49, TRIM49B, TRIM49C, TRIM49D1, TRIM49D2, TRIM51, TRIM51G, TRIM64, TRIM64B, TRIM64C, TRIM77, TRMO, TRMT6, TRMU, TRO, TRPM1, TRPV2,
TSC22D3, TSLIG3A, TSLIG3C, TSPAN2, TSPAN5, TSPEAR, TSPYL2, TSR3, TST, TTC1, TTC12, TTC39C, TTC9, TTI2, TUBA4A, TUBB2A, TUBB4A, TWF1, TXLNG, TXNL4B, U2AF1, UBA7, UBE2QL1, UFSP2, ULK1,
UNC93B1, UPK2, UPP1, USP18, USP27X, USP41P, UTP3, VASH2, VAV3, VEGFA, VEGFB, VPREB3, VTA1, VTCN1, WASHC3, WDR12, WDR25, WDR70, WFDC12, WIPI1, WNT3, WNT3A, WNT4, WNT5A, WWOX,
XKR8, XPA, XPNPEP2, YIPF2, YKT6, YPEL5, YRDC, ZBED3, ZBED5, ZBTB9, ZCCHC12, ZCCHC18, ZCWPW2, ZDHHC22, ZFAND2B, ZFP3, ZFP36, ZNF296, ZNF580, ZNF583, ZNF622, ZNF691, ZNF830, ZPBP2
